CPC006 PL21 6H-mk-0591-80.0
Homo sapiens, Enrichr library LINCS L1000 Chem Pert

Set type: genes differentially expressed after treatment with a drug or compound
Resource: https://clue.io/

Up-regulated or higher (60):
H2BC8, RSU1, ACTG1, APEH, CAT, AAK1, CAPRIN1, RAD50, STX1A, SHB, CLU, EDRF1, MIIP, ASRGL1, PMAIP1, TRIM13, CEP97, PPFIBP2, CDKN1C, IL6ST, RRP8, CD40, CDHR1, ACSBG1, BNC2,
CCZ1, HEY1, TAF1A, CDH3, CCNC, EIF4B, CFH, EMX1, L1CAM, CCDC85B, C2CD5, AK2, WASHC3, UGDH, FER, CBLL1, CDC14B, CCND2, FBXO9, ITGA2B, DNTTIP2, ENPP1, ADH5, MIA2, VWA7,
CLN5, EI24, CCL25, ESR1, BAHCC1, ADCY9, ADAM10, MAPKBP1, PPIA, INTS3

Down-regulated or lower (32):
AADAC, ABCA5, ABCA6, ADAMTS2, APBB2, APOOL, ARHGAP19, ATP6V0A1, BCKDHB, BCLAF1, BRF1, CARHSP1, CBFA2T2, CCL5, CDK1, CFAP68, CLPTM1, CMA1, CUL4B, DSN1, EED, FHL2, NALF2, NCK2, PARD3,
PTK2, PWP1, RAI14, RXYLT1, TNFRSF21, UBE3C, USP22
